Organism: Homo sapiens
Source: CM4AI KOLF21J CRISPRi Gene Perturbation Atlas, Harmonizome

Up-regulated genes (234):
ABCA13, ABCC3, ACER3, ADORA2A, ADPRH, ADPRHL1, AGAP2, AGR3, ANKK1, ANKRD34A, ANKRD55, ANKRD6, ASAH2, ATP13A4, B3GNT9, BMPR1A, BRF1, BRINP3, BTG1, BTNL3, C16orf96, C2orf78, C8orf48, CARD18, CATSPER1,
CCDC126, CCDC78, CCL25, CD160, CD27, CD48, CDC45, CDK8, CDKN2A, CEP295NL, CFAP53, CFAP97D2, CHST13, CIB4, CLCA2, CLEC20A, CLEC4G, CLIP4, CNBD2, CNN2, COX8C, CPA2, CPTP, CREG2, CRYGN,
CSAG1, CSDC2, CSRP3, CSTF2T, CYP2E1, CYP4B1, CYTH4, DCST1, DDX17, DEAF1, DIO3, DLK1, DLL4, DMBX1, DNAH6, DOK7, DRAP1, EBF4, EIF2S3B, ENPP6, ENTPD8, ERICH4, EXD1, FAM178B, FAM47E,
FGF7, FMO3, FOLR3, FPR1, GAL3ST2, GALNTL6, GCSAM, GDF9, GFI1, GFI1B, GNRH2, GPD1, GPR137, GPR151, GRAMD2B, GRIPAP1, GYS2, H1-6, HAS2, HCRT, ICAM2, IL1A, IL2RA, IL31RA, INSRR,
IQCN, IRF7, IRX4, KCNJ2, KCNS1, KIAA1549L, KLHL35, KLK11, KLK14, KRT80, KXD1, LGI1, LGSN, LHX5, LIPF, LPAR2, LRRC71, LUC7L3, LY6L, LYG1, MAEL, MAGED4, MAP3K6, MAPK11, MBNL1,
MED30, MIA, MISP, MLC1, MMP10, MPL, MPZL2, MTMR7, MTOR, NANOS2, NELFA, NLGN4X, NUTM2F, NWD1, ONECUT3, OR2A1, OR2AG1, OR52H1, OR5B2, OR8D4, PCDHA11, PCDHB11, PDE7B, PGM3, PHF3,
PIK3C2G, PKD1L2, PLIN1, PLIN3, POF1B, POU4F1, PPIF, PRDM1, PRG4, PRR35, PRSS21, PSMG3, PTGDR, PTGER1, PTGES2, PTTG2, RAMP1, RB1, RCOR3, RGCC, RHOT1, RMI2, RNF169, RXFP1, SCNN1G,
SCPPPQ1, SELL, SF3B3, SH2D1B, SLC22A25, SLC22A8, SLC26A1, SLC2A11, SMCO2, SMG1, SMIM28, SNX11, SPEGNB, SPINK6, SQOR, ST6GALNAC1, STK39, TACR2, TAL2, TAS2R46, TBC1D28, TBC1D3L, TBP, TBX15, TBX22,
TBXA2R, TCHH, TDRD10, TEKT1, TEKT5, TGM6, THTPA, TLR6, TLR7, TMDD1, TMEM150B, TMEM52B, TMEM86A, TPM2, TPPP, TRIM23, TRIM31, TSPAN32, TTC21A, U2AF1, UNG, VGLL2, WASHC2C, WDR77, WFDC6,
YBX2, YIPF3, ZAR1L, ZMYND12, ZNF436, ZNF556, ZNF718, ZNF98, ZPLD1

Silenced gene: LYNX1
